# LJP005 HEPG2 24H-WZ-3105-3.33

Organism: Homo sapiens
Source: Enrichr library LINCS L1000 Chem Pert
Set type: genes differentially expressed after treatment with a drug or compound
Resource: https://clue.io/

Up-regulated or higher (152):
MPP1, CKB, LDB2, IDS, CPE, HDGFL3, PSAP, H4C8, COL6A3, SERPINA1, CYP4B1, TIMP3, GASK1B, ADD3, CDKN1A, GPM6A, SELENOW, LEF1, SLC2A3, MMP12, IL7R, SH3BP5, IFI27, CHI3L1, FZD6,
PCYOX1, CEACAM6, CREG1, DYRK2, LGMN, ATP2C1, CXCL13, SCP2, ZNF423, SH3YL1, SFRP4, CD52, PRKAR2B, WLS, TMSB15A, GUSBP3, CD9, EXPH5, GPNMB, CDH11, ETV1, KLHL24, MME, IER3, NLRP2,
APLP1, G0S2, STS, CELF2, SELENBP1, SPINT2, FOS, ID2, TWIST1, TUSC3, PRDM2, PLCB4, SPP1, NEBL, EPB41L3, POSTN, PRR7, SLC39A8, TXNIP, ATP6V0B, SCPEP1, GADD45B, CSRP2, TTC3, H1-2,
SCGB1A1, TSPAN7, SOX4, ALDH5A1, NENF, ENC1, SERPINE1, TEK, IFITM1, GADD45A, BBX, PGGHG, HMGN5, LTBP1, CCN5, FOLH1, MEIS2, FMO2, RIOK3, CTSZ, TMEM14B, GSN, NR1D2, F11R, EGR1,
GLIPR1, CADM1, XIST, APOE, GABARAPL1, EID1, EGFL6, SMYD3, YPEL5, CRISP3, CCN2, LRRC17, RRAGD, WIF1, H2BC9, NRP1, LYZ, SFN, ECM1, SMYD2, ARL6IP5, CLEC7A, MLLT11, TRBC1, SCARB2,
JAG1, SERPINI1, RCAN1, ACKR3, RNF11, ARL4C, GUK1, ANGPTL2, ASPN, JUN, CD3D, ZNF91, SCG2, PROS1, S100A4, CTSL, COL5A2, GULP1, TRIB2, MMP7, CXCL8, BBLN, ENPP1, ANXA1, NR4A2,
DNTT, ATF3

Down-regulated or lower (66):
AGPAT5, ASCC3, BASP1, CCNA2, CDC25A, CDC6, CDCA4, CEBPA, CHEK2, CRK, DDX3Y, ERBB2, ERBB3, GEMIN4, GINS1, GLDC, GOLT1B, HMGCS1, HMGCS2, HMOX1, HOXC10, HSD17B2, HSPA2, IGHM, IGKV1-5,
JCHAIN, MCM10, MCM3, MELK, MRPL12, NOC3L, NUP43, NUP62, PBK, PCM1, PIP4K2B, PLAC8, PLK1, POLE2, POLG2, POP4, PSMG1, PTEN, PURA, QKI, RBPMS, SETD5, SLC16A3, SLC7A1, SMC4,
SORBS3, SOX9, SPINK2, SUV39H1, SYNCRIP, TBL2, TBP, TIMM9, TMEM97, TOP2A, TSPYL5, TUBB6, UBE3C, UGT2B28, WEE1, XBP1
